Organism: Homo sapiens
Source: Harmonizome dataset LINCS L1000 CMAP Signatures of Differentially Expressed Genes for Small Molecules
Set type: small molecule perturbation
Association: gene-small molecule associations by differential expression of gene following small molecule perturbation
Measurement: gene expression by L1000 assay

Increased expression (27):
- PLPP3 (phospholipid phosphatase 3)
- SERPINA3 (serpin family A member 3)
- MINDY1 (MINDY lysine 48 deubiquitinase 1)
- F12 (coagulation factor XII)
- ENO2 (enolase 2)
- ID2 (inhibitor of DNA binding 2)
- 1060P11.3
- MTHFD2 (methylenetetrahydrofolate dehydrogenase (NADP+ dependent) 2, methenyltetrahydrofolate cyclohydrolase)
- GRB10 (growth factor receptor bound protein 10)
- DDIT4 (DNA damage inducible transcript 4)
- FHL1 (four and a half LIM domains 1)
- FXYD3 (FXYD domain containing ion transport regulator 3)
- CDKN1A (cyclin dependent kinase inhibitor 1A)
- XBP1 (X-box binding protein 1)
- SYT17 (synaptotagmin 17)
- NFIL3 (nuclear factor, interleukin 3 regulated)
- EIF4EBP1 (eukaryotic translation initiation factor 4E binding protein 1)
- GUSBP3 (GUSB pseudogene 3)
- CLIC4 (CLIC family member 4)
- NUPR1 (nuclear protein 1, transcriptional regulator)
- RHOB (ras homolog family member B)
- CD24 (CD24 molecule)
- TLE1 (TLE family member 1, transcriptional corepressor)
- AARS1 (alanyl-tRNA synthetase 1)
- PIK3R1 (phosphoinositide-3-kinase regulatory subunit 1)
- STX1A (syntaxin 1A)
- NRN1 (neuritin 1)

Decreased expression (12):
- WT1 (WT1 transcription factor)
- HES1 (hes family bHLH transcription factor 1)
- KRT13 (keratin 13)
- BAZ1A (bromodomain adjacent to zinc finger domain 1A)
- GNG11 (G protein subunit gamma 11)
- H1-2 (H1.2 linker histone, cluster member)
- DHCR24 (24-dehydrocholesterol reductase)
- PPP2R3C (protein phosphatase 2 regulatory subunit B''gamma)
- INSIG1 (insulin induced gene 1)
- IFI16 (interferon gamma inducible protein 16)
- FAS (Fas cell surface death receptor)
- DPP4 (dipeptidyl peptidase 4)

Set: BRD-K12994359_Valdecoxib_VCAP_24.0_h_177.6_um
